Organism: Homo sapiens
Source: Harmonizome dataset LINCS L1000 CMAP Signatures of Differentially Expressed Genes for Small Molecules
Set type: small molecule perturbation
Association: gene-small molecule associations by differential expression of gene following small molecule perturbation
Measurement: gene expression by L1000 assay

Increased expression (166):
MAGED1 MGLL NEFH PDGFA TRIM2 ATF3 RCBTB2 ATP9A PRKCD PCK2 CPA3 OSBPL10 CEACAM6 CRABP2 FKBP1B FXYD3 ACBD3 TNNT1 DNAJB9 GSN WIPI1 RABAC1 KLF5 SNN CRYAB
KRT14 ADIRF P4HB NQO1 GDF15 DUSP1 SLC7A11 MLPH GJA1 ISG20 ETV5 DPYSL2 CES2 S100A4 NEB HSPA13 MDK LARP6 GFPT1 LDLR SH3BGRL TTC39A BLVRB ZFP36 LAMB3
ALAS1 BLNK STC1 UGDH AMMECR1 SLC38A1 NES ZNF423 TSPAN1 IRF9 GSDMB PTN RAP1GAP BTG2 NIBAN1 VEGFA MME CLCA4 YPEL5 PYGB CEACAM5 IGFBP6 SCGB2A2 JUN MAFF
TFF1 MAP1LC3B SLC2A10 H2AC6 TFF3 TOX3 TUBA1A HPGD HSPA6 CCNG2 HSD17B11 PRSS3 CCDC92 H2BC21 PFKFB3 FZD1 TXNIP TFPI SERPINB1 ATF4 HBEGF PRSS8 S100A6 PLPP3 GABRP
STK38 ARHGEF2 ARFGAP3 JAG1 AZGP1 TYMP MB MMP1 FAM114A1 ARMCX1 AGR2 NDRG1 CRIP1 EPS8L2 SLAMF7 PLA2G4A H1-0 MSMB 1060P11.3 ST6GALNAC2 SLC5A3 KLF4 GRB10 GULP1 TMEM176B
AKR1B10 DDIT3 H2BC5 MAGED2 DUSP6 LGALS4 KRT15 SLC38A2 DDIT4 CDKN1A ERBB2 INAVA IL1B FADS1 CAPG HBP1 TBC1D9 DENND1B AKR1C3 CD55 TRIB3 CBLB TTN TRIB1 TMC5
XBP1 KCNK1 RNASE4 H1-2 CA12 PLAT SCGB1D2 SEMA3C GRB7 MVP POLD4 APOD RRBP1 ECM1 SEL1L3 C6orf62

Decreased expression (92):
ABCE1, ACAT1, ADGRA3, ADRB2, AGPAT5, AGT, ATP1B1, AURKB, BAG2, BEX3, C1QBP, CCN1, CCNA2, CCND1, CCNE2, CDC25A, CDC45, CDC6, CDCA4, CENPU, CHPT1, CPVL, CTNNAL1, CTPS1, DDX10,
DTL, DUSP14, DUT, EPHA4, FAM216A, FBL, FEN1, FJX1, FN1, GINS2, HPRT1, LIPA, LSM6, MAD2L1, MCAM, MCM10, MCM2, MCM3, MCM4, MCM6, MCM7, MRTO4, MYC, MYH10, NME4,
NOLC1, NOP16, NOP56, NPM1, NUP205, NUP98, PAICS, PBK, PCCB, POLR3K, PRIM1, PRMT1, PSMG1, PTDSS1, PUM3, QDPR, RAD51, RFC3, SERPINE1, SKP2, SLC27A2, SLC5A6, SNRPD1, SORD, SRM,
SRSF7, STMN1, TACC3, TFDP1, THBS1, TIPIN, TMEM126B, TMEM97, TRIP13, TSEN2, TTR, TYRP1, UBE2S, UNG, VRK1, WDR12, WT1

Gene set: BRD-A70155556_NP-001236_PC3_24.0_h_40.0_um
